Gene list: LJP005 HA1E 24H-dasatinib-10
Species: Homo sapiens
Database: Enrichr library LINCS L1000 Chem Pert
Set type: genes differentially expressed after treatment with a drug or compound
Resource: https://clue.io/

Up-regulated or higher (89):
ADIRF, ARMCX1, ASPN, ASS1, BCL6, BTG2, C14orf132, C1R, C1S, C3, CAPN3, CDKN1A, CDKN2C, CEBPB, CEBPD, COL21A1, COL3A1, CTSK, CYP4B1, DDIT4, DMXL2, EDNRA, EFEMP1, EGFL6, ENPEP,
EPAS1, EPHX1, ETV1, FBLN1, FBN2, FRY, FXYD6, GDPD5, GLRX, GNAS, GOLGA8H, GPNMB, GSTM3, H1-2, HGF, HPGD, IFITM1, IFITM3, LIMCH1, LITAF, LMO2, LMO3, LMO4, MAN1A1, MAN1C1,
MEF2C, MEIS2, MGP, MNDA, MS4A3, NOTCH1, NTS, NUPR1, OBSL1, OSBPL1A, PAX6, PBX1, PCDH17, PHGDH, PRTN3, RAP1GAP, RARRES1, RGS2, RRAGD, RYR1, S100A8, SCPEP1, SERPINF1, SERPING1, SIRPA,
SLC35E2B, SLPI, SPARCL1, STON1, SYNE3, TGFBR3, TM6SF1, TMT1A, TNFSF10, TNNT1, TPSAB1, TPSB2, UCP2, VCAM1

Down-regulated or lower (75):
LIMS1 PDGFA PDGFC FABP1 AMD1 LEF1 FOSL1 MAP7 SLC26A2 SEMA3C MET CD59 RUBCNL IER3 OXTR GALNT10 TAGLN2 AZGP1 DNM1L BNIP3 EPHB2 CCR7 JMJD6 STK17A TNFRSF12A
PRSS23 EGR1 DUSP10 RASA1 STK10 SATB1 ADM EIF5A ZBTB18 LOX RRAS2 TFF3 CDH2 TXNDC9 ADAM12 GLIPR1 IL7R GRB10 ELL2 MYC ITGAE RRS1 VCAN SINHCAF TFF1
PPBP UAP1 EFNB2 GADD45B TM4SF1 THBS1 IGFBP3 PHLDA2 KPNB1 PEA15 CYTH1 YWHAE ITGB3 DPH2 EGF AP2B1 MGLL SERPINE2 BHLHE40 SERPINE1 WDR1 CCT6A JCHAIN TUBB2A MARCKS
